Organism: Homo sapiens
Source: Enrichr library LINCS L1000 Chem Pert
Set type: genes differentially expressed after treatment with a drug or compound
Resource: https://clue.io/

Up-regulated or higher (21):
- ADRB2 (adrenoceptor beta 2)
- CCL5 (C-C motif chemokine ligand 5)
- CDKN1B (cyclin dependent kinase inhibitor 1B)
- CFB (complement factor B)
- COL15A1 (collagen type XV alpha 1 chain)
- CST7 (cystatin F)
- DLK1 (delta like non-canonical Notch ligand 1)
- GALNT12 (polypeptide N-acetylgalactosaminyltransferase 12)
- IGF1 (insulin like growth factor 1)
- IMPA2 (inositol monophosphatase 2)
- KIF14 (kinesin family member 14)
- LYZ (lysozyme)
- MECOM (MDS1 and EVI1 complex locus)
- NDC80 (NDC80 kinetochore complex component)
- NDNF (neuron derived neurotrophic factor)
- NIBAN1 (niban apoptosis regulator 1)
- NKG7 (natural killer cell granule protein 7)
- SERTAD2 (SERTA domain containing 2)
- SOBP (sine oculis binding protein homolog)
- TCF4 (transcription factor 4)
- TSC22D3 (TSC22 domain family member 3)

Down-regulated or lower (37):
EIF1AY EGR3 JAG1 DHCR24 NDN SRSF7 SELL RRS1 DDX3Y IGKV4-1 RAMP1 KCNMA1 DENND2D MAFF CD59 RAB38 PDLIM4 FCGBP PPIF CEACAM5 IGHD RARRES1 HPGD KLK5 PLAT
LDLR RNASE1 TM4SF1 GUCY1A1 AREG THAP11 IGL REEP1 KCTD12 GJA1 VSIG4 GLS

Gene list: LJP005 SKBR3 3H-pelitinib-1.11
